Gene set: Gap43 Overexpressed Sw620 Cancer GSE145180 1
Species: Mus musculus
Database: Enrichr library RNAseq Automatic GEO Signatures Mouse
Study: GSE145180
Set type: genes differentially expressed between conditions of a GEO RNA-seq study

Up-regulated or higher (250):
Aspm, Myl9, Gm13136, Stk38, Dyrk1b, Depdc5, Colgalt2, Pianp, Myh6, Vamp1, Wnt4, Lrp4, Zfpm2, Jph2, Ccn2, Fam161a, Shfl, Gap43, Bltp1, Hoxb4, Tnnc1, Cep152, Gper1, Mrpl1, Pag1,
Cib2, mt-Nd6, Pgk1-rs7, Trmt10a, AI606181, Rbm12b1, Rundc3a, Prox1, Tsr2, Arid5b, Ptpn14, Rnf103, Gm45062, E130308A19Rik, Cyp26a1, 5730409E04Rik, Edar, Per1, Sbspon, Slc4a8, Cspg4, Slc16a1, Slc38a3, C1rb, Zbtb20,
Smarca1, Peak1, Hcn4, Skap2, Gm19194, Brd8, Slc5a3, Vill, Mtmr10, Cage1, Phlpp2, Pde4dip, Gm42878, Castor2, Txnip, Zbtb1, Cadm4, Dgkh, Atp7a, Fscn2, Tgm2, Trpc1, Stard8, Cabyr, Calcoco1,
GM10172, Ttn, Hesx1, Tmem120a, Agl, Zfp712, Dcun1d3, Hic1, Brsk2, Otog, Usp2, Phf21a, Mc1r, Akap6, Bahcc1, Sostdc1, Lif, Gm5444, Filip1l, Depdc1a, Srgap2, Brwd3, Myh2, Rarg, Gfra3,
Ahsa2, Letm2, Gm8217, Krt83, Slc6a12, Arid4b, Gal3st1, Cenpe, Man1a, Htr1d, Lgr5, Skil, Carmil2, Gm14388, Slc35d3, Zbtb46, Fcgbp, Prob1, Stard13, Nlgn2, Slc35e2, Rasa4, Rps12l1, Entpd6, Ranbp6,
Tet2, Myt1, Cadm1, Col9a3, Cyp2d11, Reep6, Tnfaip2, Zbtb4, Foxo4, Atp10a, Ltbp3, Cdk19, Mdga1, Ngfr, Trhr, Fbln1, Gm14912, Nbea, Hoxb6, Hoxb5, Tmprss2, Rsrp1, Oxr1, Tbc1d2b, GM17305,
Pdp1, Itga7, Gnrh1, Ppfibp1, Ctxnd1, Gm13140, Disp2, Mme, Zfp821, Hcn3, Hspg2, Slc12a5, Kctd14, Prdm15, Trp53inp2, Pax9, Sema3f, Rrbp1, Frmd4a, GM21798, Rab43, Eva1c, Slc12a6, Bmp4, Bcl6,
Fat1, Hspa1l, Clstn2, Pdk2, Gcc2, Acbd4, Dnmt3c, Siglecl2, Gm5762, Dab2ip, Nfkbid, Sesn3, Eps8l2, Sox9, Rbm4b, Rtn2, Myh7b, Sirt6, Myo18a, Sack1d, Gm34391, Gm16209, Chka, Tcf7l1, Cbx7,
Gm10985, T, Pnrc1, Nucb1, Erbb3, Gm5510, Pate13, Nfat5, Clic5, Uba52rt, Tcf4, Scamp5, Lrp1, Hoxa1, Pbxip1, Whamm, Slc7a8, Nr4a2, Gm29013, Gjc1, Fgf9, Slc25a27, Ypel3, Bcl2l11, AC139131.1,
Zfp872, Rdh10, Dhrs3, Pdgfa, Mical1, Pax6, Spire2, Ptprj, Arhgef25, Dysf, Rgcc, Iqsec1, Gm8719, Nfkb2, Gm2623, 2510002D24Rik, Eml6, Grn, Deptor, Nr4a1, Hspa12a, Fbxo46, Bambi, Zfp185, Krt86

Down-regulated or lower (250):
4933427G23Rik, Agr2, Ahnak2, Anapc10, Ap2m1-ps, Arhgap4, Armc6, Atf4, Atf5, Atp5mk, B4galt2, B9d1, Bace2, Bmp7, Brix1, Capn2, Cavin3, Ccdc85b, Cd44, Celf3, Cetn2, Chac1, Chchd7, Cmss1, Cnbp,
Col6a2, Commd7, Coq3, Crls1, Cyc1, Dcxr, Ddx21, Def8, Dkc1, Dnaja3, Dnajc19, Dnajc19-ps, Dnttip1, Eef1b2, Eef2kmt, Eif2s3x, Eif5a, Eif6, Emc10, Emp3, Eno1, Epha3, Exosc8, Farsb, Fbxo4,
Fhl2, Fjx1, Ftl1-ps2, Galnt18, Gcsh, Get3, Glrx3, Gm10136, Gm10154, Gm10156, Gm10268, Gm11400, Gm11604, Gm11625, Gm11662, Gm11745, Gm12340, Gm12663, Gm12821, Gm12906, Gm13077, Gm13194, Gm13500, Gm14038, Gm14117,
Gm14239, Gm14681, Gm14776, Gm14935, Gm15163, Gm15335, Gm15421, Gm15470, Gm15544, Gm15590, GM15662, Gm16134, Gm17060, Gm19777, Gm20091, Gm20111, Gm27018, Gm28344, Gm29214, Gm29228, Gm33707, Gm43712, Gm44282, Gm4613, Gm4879,
Gm5049, Gm5513, Gm5850, Gm6061, Gm6682, Gm6969, Gm7158, Gm7206, Gm7278, Gm7434, Gm7493, Gm8823, Gm9103, Gm9115, Gm9278, Gm9372, Gm9531, Gm9687, Gpat3, Gpx1, H2az1, H3f3b, Haus1, Hddc2, Hddc3,
Hoxd9, Hsd17b8, Ift43, Igfbp2, Ipo4, Itgb3bp, Kcnd3, Kctd15, Krt6b, Lad1, Lurap1l, Magohb, Mapkapk3, Mest, Mettl1, Mettl5, Mid1ip1, Mif-ps6, Mmab, Mon1a, Mrpl16, Mrpl20, Mrpl21, Mrpl54, Mrps2,
Msto1, Mt1, Mt2, Mthfd2, Mtmr1, Nars1, Ndufaf8, Ndufs3, Ndufs4, Nipsnap3b, Nme2, Npm1, Npm3-ps1, Nsdhl, Nsfl1c, Ntsr1, Pam16, Pdcd2, Pdcd5-ps, Pdlim3, Pes1, Pfdn2, Pgd, Pgk1, Phf5a,
Phlda2, Pip5k1a, Pir, Plek2, Polr3g, Ppa2, Prmt1, Psat1, Psma4, Ptges2, Ptprm, Pycr1, Pym1, Qdpr, Rap1gap2, Rcc1, Rnf115, Rnf126, Rnf19b, RP23-120M17.1, RP23-144N15.3, RP23-179K7.3, RP23-383P11.8, Rpf2, Rpl10,
Rpl10-ps6, Rpl10a-ps1, Rpl12-ps2, Rpl30, Rpl30-ps9, Rpl31-ps4, Rpl34-ps1, Rpl5-ps2, Rps12-ps19, Rps12-ps24, Rps2, Rps23-ps1, Rps3a3, Rps6ka4, Rpsa-ps1, Ruvbl1, Rwdd2b, S100a16, S100a6, Selenof, Slc25a11, Slc39a4, Slc6a8, Snrpe, Spryd3,
Sqstm1, Srm, Stoml2, Stx8, Tagln2, Thoc7, Timm10, Timm44, Timm50, Tkfc, Tmem141, Tmem183a, Tomm40, Trbc1, Tsen15, Tubgcp2, Uba52, Ulk4, Uqcc2, Vps25, Vti1b, Wars1, Zfp593, Zfp637, Zyx
